LJP006 HCC515 24H-NVP-TAE684-10
Homo sapiens, Enrichr library LINCS L1000 Chem Pert

Set type: genes differentially expressed after treatment with a drug or compound
Resource: https://clue.io/

Up-regulated or higher (169):
AACS, ABAT, ABCC3, ABHD4, ACAT2, AGR2, ALDOC, AQP3, ASCL1, ATP2B1, BBX, BCL3, BCL6, BNIP3L, BTG1, CALCOCO1, CAPN1, CCDC28A, CCNG2, CD55, CD9, CDIPT, CDK2AP2, CEACAM5, CEACAM6,
CFB, CLDN7, COPB1, CORO1B, CRIP1, CYP51A1, DDX17, DEFB1, DHCR24, DHCR7, DNAJB9, EAPP, EIF4B, ELF1, EMC3, ERG28, ERGIC3, ERP44, EZR, FDFT1, FGG, FOLR1, FOSL2, FOXO4, GAB2,
GABARAP, GABARAPL1, GABARAPL2, GFPT1, GLS, GLUL, GPX3, GSN, H1-2, H2AC6, H2BC21, H2BC4, H2BC5, H3C10, H4C8, HBP1, HCAR3, HERPUD1, HMGCR, HMGCS1, HOXC6, HSD17B7, IDI1, IDS, IGBP1,
INSIG1, INSR, IRF7, ITM2B, JUND, JUP, KCNJ16, KLHL24, KRT13, KRT5, KYNU, LCN2, LDLR, LMBRD1, LSS, LTBP3, MAL, MAOA, MAPT, ME1, MINDY1, MSMO1, MTMR11, MUC1, MXI1,
N4BP2L2, NBR1, NDRG1, NEAT1, NEU1, NFE2L1, NPC1, NSDHL, PAM, PBXIP1, PDZK1, PDZK1IP1, PEX11A, PGGHG, PI3, PIK3IP1, PLD3, PNRC1, POLD4, POLR1D, PROM1, RARRES1, RBM47, RETREG2, RETREG3,
RIOK3, RSRP1, S100A14, S100A7, S100A8, S100A9, SAT1, SC5D, SCD, SCGB2A2, SCNN1A, SELENOP, SERINC1, SERINC3, SERPINB3, SGK1, SLC1A1, SLC2A3, SLC6A14, SOD2, SPAG4, SPINT2, SPRR2B, SPTSSA, SQLE,
SSR4, TIAM1, TM7SF2, TMBIM6, TMEM41B, TMEM59, TOB1, TPP1, TSC22D3, TUG1, TXNIP, UCP2, VAT1, WDR45, WDTC1, XBP1, YPEL5, ZNF91, ZSWIM8

Down-regulated or lower (178):
ACTA2, ACTG2, ADGRG2, ADH1B, AEBP1, ALDH1A3, ARL4C, ASF1B, ASPM, ATAD2, AXL, BARD1, BIRC5, BUB1, CACYBP, CALD1, CAV1, CAVIN1, CCL2, CCN1, CCN2, CCNA2, CCND1, CCNE2, CCNF,
CCP110, CDC20, CDC25A, CDC6, CDC7, CDCA3, CDCA4, CDCA8, CDK1, CDK2, CDK4, CENPF, CENPU, CEP55, CKB, COL4A1, COL4A2, COL5A1, CTNNAL1, CTPS1, CXCL12, DCN, DHFR, DKK1, DKK3,
DLC1, DLGAP5, DNAJC9, DNMT1, DPYSL2, DTL, EFEMP1, EPHA2, EPHB2, EXO1, EZH2, FABP5, FANCI, FEN1, FGFR3, FOSL1, FOXM1, FSTL1, GBP1, GINS1, GINS2, GPER1, GPRC5A, GTSE1, HADH,
HELLS, HES1, HJURP, HMGB2, HNRNPAB, ID1, ID2, ID3, IGFBP3, ITGA4, ITGB5, JAG1, JUN, KIF11, KIF14, KIF18B, KIF20A, KIF23, LAMB1, LGALS1, LGALS3BP, LIG1, LMNB1, LMNB2, LRRC17,
LUM, MAD2L1, MAPK9, MCM10, MCM2, MCM3, MCM4, MCM5, MCM6, MCM7, MKI67, MSH2, MSH6, MTHFD1, MYBL1, MYBL2, MYC, MYH10, MYLK, NASP, NAV3, NCAPG, NCAPH, NEDD9, NEK2,
NETO2, NIBAN1, NOLC1, NR2F1, NR2F2, PBK, PCLAF, PCNA, PDGFRA, PHGDH, PLAC8, PLK1, PLK4, POLE2, PRIM1, PRKACB, PRKDC, PSRC1, PTGDS, RAD51AP1, RANBP1, RFC2, RFC3, RND3, RRM1,
RRM2, SEMA3C, SERPINE2, SKP2, SLBP, SMC4, SNAI2, SPDL1, SRSF7, STMN1, TACC3, TAGLN, THBS1, TK1, TLCD3A, TMEM109, TMPO, TOP2A, TPM1, TPX2, TRIB3, TRIP13, TUBB6, TYMS, UCHL5,
USP1, WWTR1, ZWINT
